Organism: Homo sapiens
Source: Harmonizome dataset LINCS L1000 CMAP CRISPR Knockout Consensus Signatures
Set type: gene perturbation
Association: gene-gene associations by differential expression of gene A following perturbation of gene B
Measurement: gene expression by L1000 assay

Increased expression (250):
SSBP2 ARID4A LSM5 CXCL14 CYP4B1 DACH1 NELL2 BST2 AKAP8 MDK CFI C1R CDKN2C FAIM CEBPA NMU TMT1A RPS4Y1 TSPAN8 LAMP3 PRDX2 MECOM CD200 NPTX2 OLFM4
ID1 IFITM1 RRS1 STXBP2 ADGRL2 MSLN TMSB15A SCNN1A SYBU BEX4 SERPINA1 TPPP3 LMO2 CD93 SERPINB9 MAP2K6 SELENBP1 GGH MGP GNAS JCHAIN STAT3 C7 NID1 SUCLG2
FADS1 RAPSN TADA2A NR2F1 UCP2 ADGRG2 CTSC ID4 LRRFIP1 CLIC5 TMX4 LYZ NETO2 NSG1 SERINC5 A2M FLRT3 CDH2 G0S2 CD53 SELL CDCA4 PEG3 ALDH1A2 DMBT1
CTSZ CH25H CCL19 KANK2 FRZB MGLL TFPI EFEMP2 CYFIP2 MOXD1 KDM5D USP7 WFDC2 PNKP GOLM1 IL13RA2 NDN PLSCR4 C4BPA SDC2 CEACAM5 FZD10 TNS1 LMNB1 FGFR1
PCOLCE GSTT1 ST6GAL1 DLK1 IRAK3 IGFBP5 UCHL1 FKBP5 NR2F2 ANP32E PCGF2 AKAP12 COL14A1 ATP1A1 MPZL2 PLTP CRABP2 RELN CPQ PRKDC BEX1 GCHFR ESR1 EIF1AY BRD4
SLC39A8 FCGR2A RPS6KA2 C5AR1 PNMA8A ASRGL1 HNRNPA0 LAMP5 SLC16A5 LGALS3BP IL27RA SFTPA2 SFTPC MAGEA12 PALMD BARD1 TSPYL5 SPON1 RGS5 CD302 PRKACB ANP32B IFI16 CXADR AQP3
MAF ECHDC3 IFI27 FXYD6 FABP1 LAMA2 TYROBP COL6A2 NR4A2 GALNT6 MXRA5 ALDH1A3 MLF1 SERPING1 UBE2E3 ZC2HC1A RNF167 SYNE2 CTSH NUCKS1 PLCB1 PNMA1 SPARC INSR RARRES2
IMPA2 ISL1 MAPKAPK2 TBC1D4 CDH5 MRPL23 NRN1 DPYSL3 RTN1 EXPH5 SERPINF1 PLAT MUC4 AHR NCAM1 EMP2 MSX1 GNAI1 LEF1 ARG2 CFH NLGN4X DCHS1 RASA4 MAOA
PRKCB JPT1 ITIH5 NAAA DPYD MX2 DEFB1 GATM ARHGEF40 ADIRF CNIH3 FKBP9 CFB RBM3 RETREG1 KRT18 EPCAM TUBB2B KIF20A IL6ST POLR2L JADE1 NFIC ATP1B3 BLTP2
PITPNC1 GFOD3P FOLR1 RNF130 MPPED2 CRABP1 ZNF423 TBX3 SFRP1 WDR7 LOC283683 SFTPD MUC16 ALDH2 SPINK5 PTGER2 SLIT2 COQ2 CTDSPL PDLIM2 GREM1 SFTPB MAGEA3 PCP4 NHS

Decreased expression (248):
MAP7, CHAC1, TIMM22, ARPP19, PERP, SLC38A1, MYBPC1, TPD52L1, KRT14, KRT17, CA2, KYNU, SERPINB2, CRYAB, RRAGA, COG7, GABRP, VCAM1, AMIGO2, EFHD1, MYOF, S100A8, AKR1C3, PRTN3, TRIM29,
DNAJA3, SLC2A5, SLC7A5, TARP, NPIPB3, APOD, DDIT3, ANXA3, CXCL11, KANK1, GFAP, KLRK1, TTN, RELB, CX3CR1, TRIB3, ZNF395, GPR88, SAT1, PYCARD, CKM, DIPK1A, ELANE, GALNT1, CST7,
BTG1, SLC3A2, H2BC12, SPOCK1, MAP1LC3B, ASNS, SLC38A2, ACTA1, EREG, SLC2A1, TMEM158, NAV3, SCRG1, DNAJC12, IPO13, CSTA, FTH1, S100A9, TKTL1, STC2, GPRC5B, LITAF, HBD, CXCL10, CLIC3,
GJA1, VEGFA, KRT81, ZNF91, NOTCH2NLA, S100A7, MYL1, COG5, XIC, BPGM, ROPN1B, KRT5, LTF, GALNT14, MYBPC2, TRIM16, ADM, PAWR, CD79B, CRCT1, ADAM28, SLC5A6, NRCAM, MS4A1, H2BC5,
QRSL1, CITED2, CA8, PLXNB2, WASHC4, IFRD1, DUSP2, LDB3, SEPTIN4, MBL2, TUFT1, GALNT7, UPK1B, VTCN1, BTF3P11, RCAN1, SLC39A14, PPP1R3C, CLCN4, WSB1, STX7, ITGB4, YBX3, OFD1, BASP1,
ACTG2, KMO, PDLIM5, AZGP1, ENPP1, ECM1, SLC12A2, SLC39A6, AGR2, PTHLH, SH3BGR, CXCL5, PLA2G4C, HSPA6, NIBAN1, BAMBI, IDO1, JAG1, GADD45A, TNS3, COL9A2, SIGLEC15, BLNK, IER5, AKAP9,
ACTN2, IRAG2, PAN2, CCNG2, ATP6V1E1, KLHL41, PXDC1, DEPP1, SULT1C2, TP63, DNAJB9, OAT, QDPR, PLEKHF1, BBOX1, FBN1, MB, XCL1, CD9, TNFSF10, KRT6A, PSMB9, PILRB, MBOAT2, RNFT1,
MYL2, NKG7, DCT, IRF6, BIK, POPDC3, SMURF1, OSER1, COMP, MSMB, EPS8L2, BCL2A1, SOD2, DGKD, FN1, PSCA, HLA-A, NMD3, CCNB1IP1, POLR2J2, H1-2, SMPDL3A, NEU1, PTPRK, AKR1C2,
SAR1B, SUPV3L1, SPIB, IFNGR1, CASP2, CLU, SRC, RTN2, ANO1, AP1G1, STX6, HDDC2, POLDIP2, GRAMD2B, MET, RPL10, CAV2, VEGFC, ADARB1, RPS5, ATP6V1C1, SLN, SFRP4, F3, ORC5,
KLK5, HMOX1, TMEM14A, AKR1B10, ATP11B, SERPINB5, MYL11, GLA, EAF2, NFE2L1, KRT16, SOX10, UPK2, MYRF, IGLL1, CYP27B1, COL11A1, SNX3, PRG2, ERMP1, TFF2, MFAP3L, ATP2A1

Gene list: DTHD1
death domain containing 1 (NCBI Entrez Gene Database, 401124)
Link: https://ncbi.nlm.nih.gov/gene/401124
